Organism: Mus musculus
Source: Enrichr library HDSigDB Mouse 2021
Set type: gene signatures collected for Huntington's disease research
Resource: https://www.hdinhd.org/

Genes (585):
Tmem141, Runx2, Lmna, Plk3, Gjc2, Ebf2, Cdkn1c, Acsl1, Galnt6, Gdnf, Kbtbd13, Sorl1, Hoxb3, Shb, Pex5l, Hoxc13, Unc5b, Sycp2l, Fnbp1, Ptpn20, Hoxa7, Mfap5, Aspa, C1qtnf9, Gdf10,
Ubl3, Cckar, Trim36, Tpd52, Rab33a, Col8a1, A2m, Apln, Gsn, Gadd45g, Grhl1, Tubb2a, Pdlim2, Sgms2, Pax2, Barx2, Lhx4, Elovl1, Fa2h, Tmprss5, Prima1, Irak3, Jph1, Dnajb2, Micall1,
Hsd17b7, C1qc, Clvs1, Pla2g4a, Cers2, Il17ra, Igf2bp2, Cemip2, Itih3, Lin28b, Mapk3, Acss2, Hoxd1, Marchf8, Susd5, Cd200r3, Hotair, Plau, Daam2, Stxbp2, Ston2, Litaf, Tmeff2, Ermn, Trim59,
Ado, Arhgef10, Xrcc3, Deptor, Ccdc13, Slc45a3, Omp, Sp7, Hmgcr, Col14a1, Cldn11, Prdm8, Hoxb2, Corin, Klhl4, Spef2, Fbxo32, Parvb, Acsl3, Lpar1, Efnb3, Ggct, Smim1, Gjb1, Inf2,
Hoxa5, Hoxc11, Gpr176, Tex52, Rinl, Plekhg3, Smurf1, Onecut2, Aacs, Ccnyl1, Galnt12, Plaur, Tmbim1, Stac2, Evi2a, Ehhadh, Fam43a, Alox5, Ttyh2, Adra1d, Klk1b3, Sorbs3, Cep295nl, Tmem125, Nell1,
Capn6, Tenm4, Eml1, Hapln2, Mtus1, Hoxd4, B3galt5, Csrnp1, Sycp2, Cdhr2, Bmp3, Prob1, Clrn1, Capn5, Slc24a2, Abca2, Tnni1, Bace1, Tmem88, Dpt, Elovl7, Hoxc8, Gamt, Rhoj, Piezo2,
Phlda3, Fgf5, Rasal1, Cmtm5, Hoxa6, Aatk, Wif1, Nipal4, Sh3tc2, Ddr1, Tmem182, Fam89a, Tmem268, Lrrc38, Egr2, Gss, Tmtc1, Fgfr2, B3gnt9, Atp8b1, Cnksr3, Nkain2, Il12rb1, Ppp1r16b, Ccl11,
Crtac1, Ano1, Slc6a2, Nod2, Flt3, Rgs16, Myo1d, Mir338, Klhl2, Colec11, Plxdc1, Septin4, Gbx1, Adra1b, Tspan9, Ly6g6f, B3gnt6, Emcn, Slc48a1, Depdc7, Frmd4b, Cnp, Igfbp7, Plekhg1, Cldn19,
Eno4, Hoxb4, Casr, Bfsp2, Plpp2, Htr3a, Mal, Slc25a45, Mlkl, Ralgds, Npbwr1, Tll2, Stxbp6, Hoxa1, Hoxc10, Zbtb7b, Col27a1, Mcam, Dnah11, Hmgcs1, Paqr8, Foxb1, Aldh1a3, Dlk1, Ppp1r14a,
Mvd, Afap1l1, Hoxc4, Hebp1, Ldlrap1, Rab44, Pim3, Tspan15, Hoxc6, Epha1, Kcnk13, Irs4, C1qtnf3, Ppp2r2c, Smco3, Sv2b, Ccn4, Padi2, Lck, Acy3, Il23a, Extl1, Smoc2, Shisa4, Rras2,
Tfeb, Fam222a, Tmc6, Ptger2, Plp1, Pard6b, Osr2, Dnai2, Itgad, Dnah17, Mybpc1, Map7, Arid3b, Hoxd9, S1pr5, Proser2, Itgb3, Fhl3, Glis1, Rtkn, Myh7b, Angpt4, Ncbp2, Nefh, Syndig1,
Cpm, Secisbp2l, Apod, Arc, Retreg1, Strn, Ly6g6d, Tmem63a, Reep5, Gltp, Adam19, Fkbp9, Ablim2, Ky, Hspa1a, Cdc42ep2, Col9a1, Grb14, Tenm3, Skap2, Irx1, Glra3, Myo5c, Tspan2, Irx3,
Fzd5, Tunar, Hopx, Sack1f, Neurod4, Fgfr3, Spmip7, Lmbr1, Ippk, Mbl2, Prr18, Hoxb6, Nfasc, Kif21a, Clmn, Pacs2, Sv2a, Ccp110, Chst5, Tmem117, Adcy7, Ctnna3, Etnk2, Kcne4, Hoxd8,
Irx5, Tcfl5, Dchs2, Chst8, Prickle1, Cdh8, Hoxc12, Nkx6-1, Ndrg1, Mobp, Cramp1, Bdkrb1, Tppp3, Piga, Nod1, Dok7, Rhou, Dnah8, Hoxb13, Rhog, Mpz, Ell2, Rftn1, Hmga2, Pou4f1,
Pcyt2, Phkg1, Rab7b, Hoxc9, Ptpn14, Sft2d3, Opalin, Sema4d, Col2a1, Nipa1, Plekhh1, Mog, Esrp1, Macrod1, Hoxc5, Tle6, Il5, Ppp1r17, Hacd2, Rffl, Celsr1, Cdkn2a, Arhgap22, Podxl, Pappa,
Nfe2l3, Fgf7, Ubap1l, Idi1-ps1, Sgk2, Plaat3, Prom1, Kcnk3, Syt2, Csrp1, Clic4, Pax3, Scube3, Coro2b, Sec14l1, Itgb4, Tbx2, Ptgfrn, Depdc1b, Dubr, Slc35d3, Sirt2, Kndc1, Hoxd3, En2,
Sema6a, Gpr62, Pkd2l1, Fntb, Mir138-1, Btbd16, Adap1, Ramp1, Arhgef37, Fnta, Paqr6, Arpc1b, Plekha1, Parm1, Misp3, Hoxa2, Plcg2, Igsf11, Elavl3, Sema3e, Ptprb, Rbks, Slc4a2, Shisal2b, Carhsp1,
Acot7, Kif6, Agpat4, Hotairm1, Plekhb1, Hoxb8, Sytl2, Nptx1, Endod1, Thsd4, Gsg1l, Vsir, Npm3, Rgs3, Ypel2, Slc12a2, Cpox, Ddit4l, Fah, Plxnb1, Ebf1, Gpat3, Chodl, Jph2, Grp,
Map1a, Card19, Kcnj2, Lmo2, Pi16, Hoxa4, Bace2, Aplp1, Insc, Lsp1, Lgi3, Adamts4, Slc5a11, Rhpn2, Dpep1, Lgr5, Hoxd11, Cilp, Gsto1, Adcy8, Sec16b, Jakmip3, Ldlr, Map6d1, Dnah10,
Tgfbi, Dip2a, Mapk8ip1, Prdm13, Gpr37, C1ql2, Lbx1, Cdh19, Trim13, Bdnf, Taldo1, Zc3hav1, Entpd5, Plag1, Gipc1, Pi15, Shisa2, Wnt3, Tppp, Rab37, Smad7, Myo1e, Carns1, Cryab, Fignl2,
Itga2b, Slc35g2, Igsf3, Trank1, Smtnl2, Bche, Synj2, Aldh3b1, Fgd3, Relt, Rnf122, Itga9, Tle2, Cd82, Grhl3, Irx2, Snx15, Enpp4, Glra1, Bmf, Hoxb9, Gas7, Asb4, Myrip, Hoxa3,
Dhcr24, Tmem151a, Cldn1, Adamts18, Hoxa10, Mag, Ano5, Prr5l, Mx2, Tyro3, Snai2, Llgl1, Nkx6-2, Myrf, Faim2, Enc1, Cyp27a1, Hoxd10, Cdk18, Hs3st1, Cldn14, Rhbdl2, Arhgef19, Mob3b, Syngr2,
Hoxa13, Prkcz, Josd2, Fhdc1, Tprn, St18, Otud7b, Pdgfb, Plch2, Erbb3, Slit1, Tac1, Fam107b, Pdlim3, Kcnk5, Esr1, Ramp3, Ccdc187, Dixdc1, Arhgap23, Rerg, Hoxb5, Ninj1, Rap1a, Tmem98,
Ephb1, Ebf3, Spata13, Bcar1, Npsr1, Hhip, Ddc, Hoxb7, Zdhhc9, Ebp

Gene list: Genes Down-Regulated In Brain Vs Spinal Cord Derived OPCs From P7 Mice PMID30078729
Study: PMID:30078729
